Gene list: K562 CURCUMIN 100NM 24H
Species: Homo sapiens
Database: Enrichr library Sciplex Drug Perturbation Signatures 2025
Set type: genes differentially expressed after treatment with a drug or compound
Resource: https://jaspar.elixir.no/

Up-regulated or higher (498):
SF3B1, ASAH1, NCOR1, CD58, PSPC1, HSP90AA1, KAT2B, NT5DC3, RPS3, UBE2E1, CRPPA, RREB1, FAM13A, KLHDC10, EIF3A, VPS13D, CNOT1, MLXIP, APTX, ADNP, MBD4, CTBP2, MACF1, IARS1, TRA2A,
ADH5, DLGAP3, SLC44A5, ABCA8, PAN3, ADGRB3, EIF4E, PDS5B, CYRIB, CHD9, RICTOR, TMEM156, VPS41, ARHGAP5, THOC2, BMP2K, ABI1, BTBD7, UNK, SLC35F3, JUP, DNA2, VAPA, ARIH1, NFATC2,
ZNF143, PTPN11, TFDP2, SBF2, MSR1, TNFRSF1B, THRB, GAPVD1, AGFG1, PHTF2, TUG1, SPC24, MICU1, RPRD2, ANKIB1, POLA1, LMBRD1, OGA, SRPK2, COMT, CTSB, TNIK, KCNK1, NEMF, TMEM135,
BABAM2, CDC14A, HBA2, RNF121, NCAM2, NPC1, TMEM59, SSH2, COA1, ENDOD1, RNASE3, PTPN7, GSE1, SCAP, METTL8, HPS1, FBXO11, PEAK1, RAB21, MYO3B, IWS1, ST6GAL1, UBE2G2, CYFIP1, EIF3E,
TBC1D5, MTCH2, WEE1, FOXK1, GALNT6, ERC2, ST8SIA6, PIK3C2A, BTAF1, MBNL2, SMYD3, UTRN, STK38, UBE3C, MAP4K3, GALNT15, SNX9, SFPQ, SEC11A, VPS13C, ZFC3H1, SPATS2, PIP5K1A, AFG1L, NFATC2IP,
DESI2, DCHS2, SSBP3, CCNY, DNAH14, SLC4A1, EXOC6B, MAP4K4, PRDM2, CEP152, STRN3, SPRED2, YJU2B, SRSF10, SUGP2, MFN2, PIK3CA, RPS6KC1, PIAS2, ZMYM5, PLD3, DGLUCY, RBM33, ZNF638, KMT2C,
LMTK2, SRSF4, PTAR1, RC3H1, HBS1L, CDC42BPA, DNAJC1, TCF12, FGD6, POLE2, ARHGAP12, DCAF6, CLCN3, KMT2A, MYO1D, FTL, SMG6, EP300, MRTFB, IGF2BP2, TOR1B, RAI14, RBM20, CNOT10, XRN1,
LRBA, FAM13B, LRCH3, PRKCA, NFIA, FUT8, LUC7L2, LCORL, STX12, NSD2, ANK3, PRIM2, SMIM44, CPED1, NOSTRIN, TCEA1, PCBP2, TAPT1, NCALD, TRPS1, FKBP14, PRPF8, TANGO2, ECE1, NGLY1,
VPS26A, PPFIA1, MYO18B, TXNDC16, RAB11FIP1, RSF1, EPB41, MED4, FCHO1, AGPAT3, SMURF1, CDK17, DUS1L, SIMC1, DLG1, PLAGL1, CPEB4, MICAL3, ZBTB46, TMEM63A, SATB2, UPF2, COPB1, ATP11A, NFAT5,
KDM4C, REEP5, DTL, DENND5A, DYM, TMEM165, RSRP1, CNOT6, MARCHF3, IGSF3, ST3GAL2, CYBRD1, KAT6B, LUC7L3, MECP2, CUL5, TOM1L2, HELZ, KCNQ5, FAM117B, BRIP1, KDM5B, SOX6, GRB10, RFX3,
ARB2A, CMIP, VDR, ELL2, YTHDF3, VGLL4, SON, TET1, FAM193A, KIF1B, PPP1R13L, PICALM, CDC45, RCOR3, IL6ST, EP400, TESK2, DTD1, ATAD2, WDR48, ROBO2, DNAJC6, AGAP4, TFB1M, EXO1,
SPAG9, TUSC3, NF1, BACH2, QKI, CAMTA1, SAMD8, AFF1, ZER1, RERE, EVI5, FBXO42, PDLIM5, OSBPL8, RAB2A, TBL1X, STARD3, ZNF846, EML2, GPATCH8, POLE, SERPINB9, SYNJ2, PEX14, U2SURP,
IRAK2, XPO6, RAB8A, FLOT2, NR6A1, RFC4, RCOR1, KIAA1328, ATP1A4, CNIH3, SCG3, FRRS1, SLC5A3, WDSUB1, VPS54, UQCC1, STAM, ASH1L, WAC, CHML, DPY19L1, VWA8, VPS13A, SCAF11, ADRM1,
PRKCI, SNX29, PTK2, UBTF, N4BP2L2, ATP11B, SQSTM1, SSBP2, MMAB, ELF2, ADGRE5, SMC6, KDM6A, TRIM56, CELF1, LIN54, ROCK2, SSR1, FOXO3, SLC25A16, ZSWIM6, PROC, SCMH1, SREK1, ELAPOR2,
WDR20, TAF3, ESYT2, SETD2, METAP1, HERC1, CASP9, NIPBL, RELN, PTBP3, NUDT21, ARID4B, WASF2, POLR3A, RPLP0, TMED10, PIP4K2A, TM2D1, CSNK2A2, AMN1, SMAD2, FDFT1, CLEC16A, RBM23, KLHL24,
CHAF1A, RALGAPB, RHCE, YARS1, GNGT1, PUM2, NCKAP1, ANO10, GALNT5, PAAF1, BSDC1, NUDT5, OSBPL9, CPSF6, SLC16A1, PDE3B, DENND4B, SNAP29, RPS24, RPS6KB1, KIF13A, DOT1L, TRIM24, MAPKAP1, SLC39A11,
NSD3, WDR82, KRT8, GP6, TNFAIP8, FAM184A, TFPI, EXOC6, SCN9A, PPP1R12A, SAMD4A, TGFB1, MYO1E, SLC20A1, COL23A1, TAC4, CCDC91, TMEM263, AGAP1, MUC1, FANCD2, ZNF621, TRMT2B, MKLN1, MBTD1,
NRIP1, TGFBR3, PCSK6, ITGAV, TTC3, HYCC1, ANO6, PALS2, PAXBP1, ETFDH, DTNBP1, CCDC57, SLC25A37, LNX1, LGR4, RPS6KA3, ZNF451, SEMA3A, ARID1A, ZBTB21, RUNX1, NBAS, MAPK8IP3, MELK, MIMS1,
XPO7, FNBP1, TMEM248, FBXL13, LDHB, AIG1, GABPB1, ABHD5, ZNF195, AK1, ARHGAP6, MPZL1, CPQ, PHIP, SEC24B, RPL27A, RNPS1, NBEAL1, ALDH1A2, RPL32, DENND1B, SFMBT2, UBE2B, GOLGA4, SF3B3,
KIF18B, TPCN1, PCMT1, KMT2E, AHI1, DYNC2I1, ATXN2, TTC17, SEPTIN6, RNF216, FYCO1, SLC44A4, ATG7, RAPGEF2, WHRN, PHC3, PARD3, RABGEF1, UBAP2, DYNC1H1, RNF24, JARID2, GATAD2B

Down-regulated or lower (497):
AARS1, ABCC5, ABHD2, ABL1, ABL2, ACBD6, ACSS2, ACTN1, ACTN4, ADGRE2, ADGRV1, ADSS2, AFDN, AFG2A, AGO1, AGO2, AGO3, AKIRIN1, ANAPC5, ANK1, ANKRD11, ANKRD17, ANP32B, ANXA7, APOBEC3C,
APPBP2, AQR, ARHGAP11B, ARHGAP15, ARHGAP21, ARHGAP35, ARHGEF12, ARHGEF3, ARL15, ASCC1, ASPM, ATAD5, ATF7IP2, ATP2B1, ATP5MC3, BAZ1B, BCAT1, BCOR, BRAF, CAB39, CACYBP, CALR, CAMK2G, CAPZA1, CAPZB,
CBL, CCDC12, CCDC18, CCM2, CCT4, CDK6, CDK8, CDYL, CEMIP2, CENPF, CEP192, CEP350, CEP85, CFAP20DC, CHD4, CHD6, CHD7, CHKA, CKAP5, CLIP1, COG5, COP1, COPA, CORO2A, COX8A,
CPPED1, CRADD, CREB5, CRK, CRKL, CTCF, CTNNB1, CTR9, CYB561, DCAKD, DCUN1D2, DDI2, DDX46, DDX6, DEK, DENND1A, DHX15, DIAPH1, DIAPH3, DLG5, DNAJA3, DNAJC5, DNAJC7, DNMT1, DOCK11,
DST, DSTYK, EED, EEF1D, EEF2, EIF2B3, EIF3H, EIF3J, EIF4B, EIF4G3, EIF5B, ELOVL5, ELP2, ENO1, ENSA, EPRS1, ERI1, ESF1, ESRRB, ETF1, ETV6, EXT1, FAF2, FAM171A1, FAM222B,
FBH1, FBXO17, FBXW7, FCHSD2, FDPS, FHIT, FLNA, FNBP4, FNDC3B, FOXJ3, FTH1, FXYD5, GABRG3, GALNT10, GAPDH, GATA3, GGA2, GIGYF2, GLG1, GLO1, GNA13, GNAI3, GNAQ, GNB1, GOLGA2,
GPC5, GRAP2, GSTP1, H4C3, HBG1, HBG2, HDAC7, HIBADH, HIP1, HLCS, HMGA1, HNRNPL, HNRNPR, HNRNPU, HSP90AB1, HSPA4, HSPB1, IMMP2L, INO80, IPO7, ITFG1, JMJD1C, KANSL1, KATNBL1, KDM2A,
KDM5A, KHDRBS1, KIAA0232, KIF14, KIF2C, KIF4A, KLHL22, KNL1, KPNA6, KPNB1, LARP1B, LARP4, LARS1, LARS2, LCLAT1, LDLR, LIAS, LNPEP, LOC112694756, LONP1, LPGAT1, LRIF1, LRP8, LRPPRC, LSG1,
LYRM4, MAN2A1, MAP1B, MAP7D3, MAPK14, MAPRE2, MAST2, MAST4, MASTL, MCU, MED15, MEIS2, METTL15, MFGE8, MFSD11, MGA, MKI67, MKNK2, MOB3B, MRPL13, MRTFA, MSH3, MTDH, MTG2, MTHFR,
MTPN, MTREX, MUSK, MVD, MYCBP2, NAA25, NACA, NAP1L4, NCAPD2, NCOA2, NCOA4, NCOR2, NDUFB7, NDUFS1, NDUFV1, NEDD4L, NEK7, NELFA, NIBAN1, NLRP1, NME1, NMU, NOL8, NPM1, NPR2,
NR2C2, NSD1, NUCB1, NUCKS1, NUP153, NUP210, NUP214, NUP43, NUP98, OGDH, OS9, OTUD7B, P2RX1, P4HB, PABPC1, PAFAH1B2, PARK7, PCCA, PCM1, PCSK7, PDIA4, PDSS1, PDZD8, PHKB, PIEZO1,
PIF1, PIKFYVE, PIP5K1B, PITRM1, PJA2, PKM, PLCL1, PLEC, PLEKHA5, POLG2, POLR2B, POLR3E, PPARD, PPHLN1, PPIB, PPM1G, PPP1CB, PPP1R9B, PPP3CB, PPP3CC, PRDM10, PRELID2, PRKAA1, PRKAR2B, PRKCB,
PRKD2, PRKDC, PRNP, PRP4K, PRRC2A, PRRC2C, PSMB2, PSMC2, PTGES3, PTH2R, PTP4A2, PTPN2, PTPRA, PTTG1IP, R3HDM1, R3HDM2, RAB14, RAB1A, RABGAP1L, RACK1, RAD23A, RAI1, RALGAPA1, RARS1, RARS2,
RBM6, RBMX, RCL1, REV3L, RFWD3, RHBDD2, RHOT1, RIPOR3, RNF168, RORA, RPL12, RPL18, RPL28, RPL29, RPL3, RPL30, RPLP1, RPS2, RPS5, RRAS2, RRM2, RTF1, RTN4, RUVBL2, SAMSN1,
SBNO1, SBNO2, SCD, SCFD2, SCLT1, SDHC, SEC24A, SELENOF, SERGEF, SFSWAP, SH3BP5, SH3D19, SHLD2, SLC19A1, SLC20A2, SLC25A1, SLC25A21, SLC30A9, SLC31A1, SLC35E3, SLC35F2, SLC3A2, SLC7A11, SMARCC2, SNRNP40,
SNX3, SPATA17, SPC25, SPTBN1, SQLE, SRPK1, SRSF3, STAT5A, STAT5B, STAU2, STIP1, STT3A, SUMF1, SUN1, SUSD6, SUZ12, SYNCRIP, TAB2, TAF15, TAF1D, TAF2, TANC2, TANGO6, TBCE, TBCK,
TCOF1, TERF1, TFB2M, TFRC, TGFBR1, TGOLN2, THADA, THEM4, THSD4, TIMM17A, TIMP1, TLN1, TMBIM6, TMCC1, TMEM164, TMTC3, TNKS2, TNRC6B, TOMM70, TOP1, TOP2A, TOP3B, TOR1AIP2, TP53, TPD52L1,
TPI1, TPP2, TRAK1, TRAP1, TRAPPC10, TRAPPC12, TRAPPC8, TRIM27, TRIP11, TRIP12, TSC22D2, TSPAN14, TTC28, TTC7B, TUBA1B, TUBA1C, TUBB, TUFM, TXN2, TXNIP, TXNRD1, UBAC2, UBAP2L, UBE2H, UBE2K,
UBE2L3, UBE2R2, UBE2Z, UBR4, UBR5, UIMC1, UQCRH, URB1, URI1, USP15, USP32, USP34, UTP20, VARS1, VCP, VIM, VKORC1L1, VPS35, VTI1A, WARS1, WASL, WDPCP, WTAP, WWOX, WWP2,
XBP1, XPO1, XPO5, XRCC2, YY1AP1, ZC3HC1, ZDHHC14, ZDHHC3, ZEB2, ZFAND3, ZFAND6, ZFR, ZMYM4, ZMYND8, ZNF24, ZNF274, ZNF318, ZNF407, ZNF592, ZNF609, ZRANB2, ZYG11A
